Organism: Homo sapiens
Source: Enrichr library Table Mining of CRISPR Studies
Set type: hits from tables of published CRISPR screens

Genes (12):
CDK14, SCN3B, EGFR, RNF121, HIPK3, IARS1, G0S2, C1orf116, ENTPD1, HMGCS1, CKS2, PABPN1

Gene list: Gynecological reported circrnas disease associated, PMC6522738 (Table1)
Study: PMC6522738
